Organism: Homo sapiens
Source: Enrichr library LINCS L1000 Chem Pert
Set type: genes differentially expressed after treatment with a drug or compound
Resource: https://clue.io/

Up-regulated or higher (109):
ABCB6, ABI2, ADAP1, AGL, ALOX5AP, ARID4B, ATP1B1, CAPZA2, CAST, CDH3, CDK1, CDK7, CEP68, CEP76, CLU, CPD, CROCCP3, CRYGB, CTSE, CXCR4, CXCR5, CYP1A2, CYP2E1, DBI, DNAJB4,
DNMT1, ENSA, EPHX2, FBXO24, FGF8, FOXM1, GCLC, GFUS, GLE1, HDGFL3, HNF4A, HTR5A, HUS1, IER3, IFNA14, IFT122, IFT74, IGHMBP2, IL16, IL5RA, IMPG1, INO80B, IPO5, IQCK, IQSEC3,
ITCH, ITGB1BP1, ITIH4, JMJD7, JPT2, KARS1, KAT8, KBTBD11, KCNMA1, KDELR2, KIAA0509, KLF9, LGI1, LOC440434, LOC440792, MIA2, MPZL1, NFKBIB, NPAS2, NPEPL1, NPHP4, NQO2, NR0B1, NR0B2, NRTN,
NRXN2, NUDT7, OSBPL7, PCBD1, PDGFRA, PHKA1, PKLR, PLPBP, PPP2R5B, PPP3R1, PTMA, RBKS, REEP4, RPA1, RPL18, RREB1, SERPINB13, SFRP1, SMYD3, SPINK2, SRC, STK39, SYNRG, TAF6, TAPBPL,
TBC1D1, TJAP1, TXNRD1, UGT8, WNT7A, WSB2, XRCC4, YME1L1, ZNF768

Down-regulated or lower (78):
ABHD5, ACKR4, ACRV1, ADCY2, ADD3, ADGRB1, ADSL, ADSS2, AFF1, AKAP1, AKR1C1, AKT1, ALPL, APRT, AQP1, ARHGAP25, ARHGAP35, ARL4C, ARRB2, ATXN7L1, AURKA, BABAM2, BAHD1, BMP7, BMP8A,
BPESC1, CAPRIN2, CAT, CCDC22, CD47, CDKN2D, CEACAM1, CIB2, CLDN7, CLPP, CPNE6, CYP2A7, DLEC1, DNAH17, DNAL4, DPYD, EPB41L1, ERBIN, FGF14, FGFR2, GALNT3, GAP43, GINS1, GNA11, GNAO1,
GP9, GPX1, H3C11, HCG4, HSBP1, HSD17B11, IGFBP2, ITGB3, LOC644450, LSM14A, NOP14-AS1, NR2F6, PIGB, PNLIPRP2, PRB1, PTPN1, PUM2, RMC1, ST3GAL6, TACC2, TMEM230, TPD52L2, WIPI1, ZMYND11, ZNF821,
ZNF83, ZNF862, ZNF91

Gene set: CPC005 A375 24H-hydrocortisone acetate-10.0
